Gene set: Pergolide-1.1 mg/kg in CMC-Rat-Liver-5d
Species: Rattus norvegicus
Database: Enrichr library DrugMatrix
Set type: genes differentially expressed in rat or human cells and tissues after a compound
Resource: https://ntp.niehs.nih.gov/drugmatrix/

Up-regulated or higher (309):
A2m, Abca8a, Acadl, Acadm, Acads, Acsl1, Acsm2, Adi1, Adtrp, Ahcy, Aif1, Akr1c14, Akr1d1, Anapc11, Ang, Apcs, Apoa1, Apoa2, Apoc1, Apoe, Asgr1, Tat, Atp5mc2, Atp5mf, Atp5pb,
Atp6v0b, Atp6v1f, Baat, Babam2, Bet1, Bola1, C1h11orf58, C1qa, C1qb, C2, C3, C4bpa, C9, Calm2, Cbr4, Cd14, Cd302, Cd63, Cdc42, Cdc50a, Cdh1, Cdo1, Cept1, Cfi, Chchd3,
Chpt1, Ciao2a, Ciapin1, Cks1b, Cldn3, Cltc, Cmbl, Cmpk1, Commd6, Cops9, Cox5a, Cox7b, Csad, Cstb, Cth, Ctsc, Cyp2a2, Cyp2c6, Cyp3a23-3a1, Cyp4f6, Cyp51, Decr1, Dhtkd1, Dnaja2, Uox,
Dohh, Dpyd, Dstn, Ece1, Eif2s2, Eif4a1, Emc3, Enpp2, Ephx1, Ephx2, Erlin1, Fabp7, Fads1, Fcgrt, Fcna, Fgb, Fkbp11, Fmc1, Fmo5, Fth1, G0s2, G6pc1, Gch1, Gchfr, Gclm,
Gemin6, Gjb1, Gk, Gnpnat1, Gpm6a, Gpnmb, Grpel1, Gsta2, Gstm1, Gsta3, Gstp1, Gtf2h5, Hebp1, Hibadh, Hikeshi, Hmox1, Hnrnpf, Hp, Hprt1, Hsbp1, Hsd17b2, Idi1, Il1rap, Inmt, Isca1, Itih3,
Itih4, Itm2c, Kansl1l, Kdelr2, Klkb1, Lamtor1, Lamtor2, Lcn2, Ldha, Lgals3, LOC498277, Lrp1, Ltap1, Lyve1, Mal2, Maob, Mat1a, Mcee, Mdh2, Med21, Mgat4b, Mpc1, Mrpl17, Mrpl53, Mrps23,
Mterf4, Myh9, Ndfip1, Ndufa3, Ndufb11, Ndufb8, Nek7, Cbfb, Nifk, Nipsnap1, Nit2, Nme2, Npc2, Nr0b2, Nubp1, Nudt4, Nupr1, Ostf1, Otc, Papolb, Pbld1, Pccb, Pdcd6, Pdcd6ip, Pdia5,
Pef1, Pex39, Pfdn1, Pfdn5, Pgcka1, Pgrmc1, Phb2, Pigr, Plg, Polg2, Polr2g, Pon1, Pop5, Ppif, Ppm1b, Ppp1cc, Prdx1, Psma2, Psma5, Psma6, Psmb10, Psmb2, Psmb3, Psme1, Rab11a,
Rab5if, Rack1, Ran, Ranbp9, Rbbp7, Rbis, Rbp1, Rcl1, Reep6, Retsat, RGD1564906, RGD1565157, Rheb, Rhoa, Rida, Rnf139, Rnls, Rpl10, Rpl10a, Rpl23, Rpl32, Rpl35a, Rpl39, Rpl6, Rps10,
Rps11, Rps17, Rps19, Rps20, Rps3a, Rps5, Rps6, Rps8, Rpsa, S100a16, Scp2, Sdc2, Sdcbp, Sdf2l1, Sdhd, Sds, Sec22b, Selenof, Selenoh, Selenop, Selenow, Sephs2, Serpina10, Serping1, Slc10a1,
Slc25a20, Slc31a2, Slc37a4, Slc40a1, Slco2b1, Smad5, Snrnp25, Snx2, Sod1, Spp2, Srsf11, Srsf5, St3gal6, Stard10, Stmp1, Stt3b, Sub1, SULT1C1, Sult1e1, Sult2a1, Tbca, Timm10, Timm23, Tm4sf4, Tm9sf2,
Tmbim6, Tmed10, Tmed2, Tmed7, Tmem14c, Tmem205, Tmem223, Tmem256, Tmem97, Tmt1a, Tpsb2, Tpt1, Tram1, Trap1, Trappc6a, Trir, Tsku, Txndc12, Tyrobp, Ube2l6, Ugp2, UGT1A6, Ugt2b15, Upb1, Uqcrc2,
Use1, Uxt, Vmp1, Vps29, Yipf5, Ypel3, Ywhag, Zfyve21

Down-regulated or lower (291):
Aadac, Aadat, Abcb11, Abcc6, Abhd14b, Abhd8, Acaa1b, Acaa2, Acadvl, Acly, Acox2, Acp2, Acsl4, Acta2, Adh1c, Adora3, Adss2, Auh, Akr1a1, Alb, Alcam, Aldh3a2, Amfr, Aox1, Apoa5,
Asgr2, Asic3, Atf3, Atp5f1c, Atp5mc1, Atp5mc3, Babam1, Banf1, Btg2, C13h1orf115, Ca3, Capn15, Cavin3, Cbs, Ccdc47, Cd74, Cdh17, Cdipt, Cdv3l1, Cideb, Cisd1, Cisd3, Clpx, Cmtr1, Col18a1,
Commd8, Comt, Copb2, Copz1, Cpb2, Cpt1a, Creg1, Csrp1, Ctsh, Cxcl12, Cyb5a, Cyp1a2, Cyp2c11, Cyp2c22, Cyp2f4, Cyp3a18, Cyp7a1, Dab2ip, Dapk1, Dars1, Ddc, Ddx1, Ddx6, Dennd5a, Diaph1,
Dnpep, Dpp4, Dus1l, Dync1i2, Dynll2, Eef1b2, Eef2, Ehhadh, Eif5, Esd, Etf1, Etfb, Ethe1, F10, Faap24, Fasn, Fbxo9, Ftcd, Gadd45a, Gars1, Gbe1, Gc, Gck, Gda, Gdi2,
Ghdc, Glod5, Glul, Gnb1, Gne, Gnmt, Gstt3, Guk1, Gypc, Gys2, Haao, Hacl1, Hadh, Hadhb, Hal, Hao2, Hcfc1r1, Herpud1, Hmga2, Hmgn1, Hrg, Hsd17b6, HSD3B, Hspa5, Hspe1,
Ibsp, Ifrd1, Il6r, Inhbe, Insig2, Ip6k1, Isca2, Isyna1, Ivd, Jun, Kank1, Khk, Klf6, Lamp2, Larp4b, Lcat, Ldhal1, Lgals8, Lhpp, Lman1, LOC679725, Macrod1, Manbal, Map2k5, Map4k3,
Mbl1, Med1, Mgat3, Mgst1, Mif, Mmp2, Mrfap1, Mrpl21, Mrpl42, Mrpl9, Mrps5, Msmo1, Mtarc1, Mxd4, Napa, Ndufa10l1, Ndufa5, Ndufb10, Ndufs7, Nfe2l2, Ninj1, Nlgn2, Nnt, Nob1, Nop53,
Nptxr, Nr1h3, Nr1h4, Nrbp2, Nrep, Nsun2, Nt5e, Orm1, Osbpl9, P4hb, Pah, Papss2, Pck1, Pdcd2, Pecr, Pemt, Pfkfb1, Pgap6, Pgk1, Phlda3, Pklr, Plaa, Pmm2, Pmvk, Pnrc1,
Polr2i, Popdc2, Ppp1r3c, Prelid1, Prodh1, Prodh2, Prph, Prxl2b, Psma1, Psmc2, Psme2, Pts, Puf60, Pyroxd2, Rab29, Rab6a, Rarres2, Rdh11, Rdh7, Rnase4, Rnps1, Rpl12, Rpl29, RT1-Da, Sars1,
Sc5d, Scn4a, Sdf4, Sdhb, Sec11a, Sec23b, Sec63, Sephs1, Serbp1, Serpina3c, Serpina3m, Serpina3n, Serpind1, Serpini2, Sert1, Shmt2, Slc22a1, Slc25a10, Slc25a30, Slc39a4, Slc6a12, Smpd1, Snw1, Sod2, Sparc,
Spcs3, Srd5a1, Stac3, Stat3, Stmn1, Sts, Sult1a1, Sumo3, Swi5, Tacr1, Tagln2, Taldo1, Tcp1, Tln2, Tm9sf1, Tmem150a, Tmem176a, Tmpo, Tnks2, Tor1a, Tprg1l, Trappc1, Tsc22d1, Tspan31, Tst,
Ttn, Tubb4b, Txn1, Txnip, Ube2b, Ubl4a, Ubqln1, Ugdh, Urod, Vdac3, Vkorc1, Vps25, Vps51, Vtn, Wbp1l, Zfp36l1
